Gene list: Facile Generating Tumorigenic Spheroids GSE106848 1
Species: Homo sapiens
Database: Enrichr library RNAseq Automatic GEO Signatures Human
Study: GSE106848
Set type: genes differentially expressed between conditions of a GEO RNA-seq study

Up-regulated or higher (250):
RAB3D, MAP2K6, ARSG, HLA-C, GPNMB, GDF15, GAA, CCDC40, CP, ZBED10P, MAP2, SNED1, CLDN4, POTEI, H6PD, PLA1A, CTSO, PIK3R3, TRIM2, ABCC3, DNAH7, AF011889.5, C3, HMCN1, WFDC2,
TBC1D3, SYNGAP1, AMY2B, ARMC9, SEMA3A, ATOSA, PRRX1, LRP1, WSB1, STARD3, VAV3, COL27A1, TLR5, RP11-295K3.1, KALRN, DNAH1, BCL6, PLEKHA1, TRDC, SAT1, CD52, CREBRF, HDAC9, FAM227A, TPP1,
CASP10, CHPF, JUP, MEFV, TCAP, SLC12A7, ACSL5, PCDHGA11, SLC12A8, CTSD, NPR3, OAS2, TRPS1, SERPINA1, ZNF606, SLPI, CACNB4, SLC13A3, PLEKHA4, SALL1, GBP5, MAPK10, SLCO4A1, PPARGC1A, ANGPTL4,
ABCA3, TGIF2-RAB5IF, PCDHGA6, PCDHGB2, TP53INP1, PNMT, RASSF9, PCDHGC4, BAZ2B, AP000769.1, PAPLN, RP11-337C18.4, TSPAN1, RP11-49C9.2, ICAM1, ANKRD10, PECAM1, DLGAP1, EPB41, KLHL24, LDC1P, MIEN1, CFAP44, TCIM, IL1R1,
HTRA1, ITGAX, FAR2P1, C1R, PTENP1, IFI44L, TNFSF10, KDM6B, PCDHGB4, ETV1, LRRC61, MTND4P13, PCDHGC5, SYTL2, CFB, SLC25A27, SYNE1, CA12, RNF150, PCDHGA8, MEIS1, MRC2, COL6A1, GPR162, PLEKHG1,
RHPN1, KLHL14, DLG4, IDO1, ERV3-1, ACADVL, HAPLN3, PLEKHM1P1, SPRY4, CALCOCO1, BTN3A3, TJP3, PCDHGB9P, EGFEM1P, ERBB2, CD37, PCDHGB7, HLA-DMA, HLA-A, PCDHGA10, ZFPM2, PCDHGA5, BST2, BTN3A2, ARSD,
PCDHGA12, EPYC, RFX3, NDRG4, PPP1R1B, HDAC4, ZBTB20, C1S, ESR1, IKBKGP1, CRELD1, DUSP6, ZNF117, ANGPT2, SMARCD3, PTGS1, MMP2, BHLHE41, ITGA7, SEZ6L2, TPD52L1, HGD, SH3PXD2B, TPCN1, PGAP3,
AMPD3, DENND2B, RP13-347D8.1, PCDHGB5, VGLL4, TXNIP, HLA-F, LINC03040, SERINC5, IGFBP3, SPRED3, CFAP91, SULT1C2, ABCA5, RESF1, PCDHGB6, C14orf132, FLRT3, LINC02210, SOX4, IDUA, RPLP0P2, BTN3A1, IFT140, HLA-DMB,
SULT1C3, BTG2, SLC1A2, SMIM14, TNS2, ADGRL3, HLA-B, CD74, TMEM86A, SDK2, OAF, ZFHX2, CFH, SYT7, SLFN5, STS, MSTN, ALOX5, ZNF397, SLC67A1, BTBD19, COL1A2, CD40, PBXIP1, IFITM2,
IL4I1, ARRDC3, PCDHGB3, IFNE, C1QTNF6, CPAMD8, GBP2, RAB11FIP1P1, IGDCC4, C1RL, BMF, MMP13, PLD3, PGPEP1, MTATP6P31, COL3A1, VCAM1, COL6A2, HDAC5, PRRT2, NPNT, SOD3, PCDHGB1, DDIT4L, ZNF546

Down-regulated or lower (250):
EPHA2, EIF6, ANXA3, DEPDC1B, IRAK1, SSRP1, CCNA2, GFRA1, HPRT1, SNRPB, CAV1, CDC42EP3, RPE65, DIO2, KIF15, MAD2L1, RPS27A, EZR, PTBP1, GADD45B, KIF18B, IPO5, HMGN2, PGAM1, S100A2,
COTL1, NEK2, MYC, PPIF, RP11-500M8.7, RPS6KA4, TPM1, C12orf75, PALM2AKAP2, NF2, PSG7, CYP24A1, DDX21, CEP55, FBL, C1orf116, ZNF542P, H1-4, YWHAH, PALLD, PAICS, PLK2, CDT1, ANKRD1, GART,
SEMA7A, AFAP1L1, WWC1, NOP56, TUBB4B, PLCB4, AMOTL2, ADAMTS5, DIAPH3, UBASH3B, RP5-850E9.3, CDK6, NUP155, KIF20A, DLGAP5, NRG1, UGCG, SPANXB1, AURKA, FOXM1, ETS2, SKA2, CAVIN1, MELK, C5orf63,
AC006116.27, EGFR, YOD1, TGFB2, NTN4, SMS, TUBA1B, ZNF185, CIP2A, TRIP13, ARHGAP29, KIF11, KRT7, CDCA8, ALYREF, DAW1, RANGAP1, RFLNB, CCN2, DKK1, ZBED2, BCL2L1, SACK1D, PSRC1, GTSE1,
PROSER2, MISP, TUFT1, SERPINE1, LRRN4, ESPL1, PSMC3, KLF6, NCAPH, DDIAS, EFHD2, PLK1, MYBL1, KNL1, AFG2A, PRSS23, IL6, TYMS, PSG1, SMC4, WDR77, CDCA2, PTTG1, ADAMTS1, CLDN1,
EIF5A, RPS2, TUBB, ZWILCH, VCAN, VARS1, KRT80, ANP32B, BIRC5, RPL18A, MT2A, EPB41L2, MFAP5, H2AX, UAP1, RANBP1, ZNF699, MYBL2, ALCAM, CRIM1, CCNB2, UBE2S, DAPK1, DOCK2, MCM7,
CCBE1, ANLN, P3H2, CTNNAL1, MYPN, CHST3, CYTH3, CDCA4, TFDP1, SLC7A5, TENM2, RACGAP1, HMMR, DEPDC1, SPAG5, SH3RF2, RP11-673C5.1, UHRF1, MB21D2, PABPC1, TMPO, TUBB6, SKP2, THBS1, PTPRF,
EHD4, FRMD6, CAVIN2, PSG4, LOXL2, CCN1, RPLP0, SDC2, FBXO5, STMN1, RPSA, HJURP, PRR11, JADE1, RUMY3, JPT1, SKA3, PRC1, SRM, BICC1, FGF2, HMGB2, ORC1, NPM1, SLC7A1,
PDE1C, KIF23, FSTL1, TUBB2A, AHNAK, STIL, DLC1, RPS12, FIGN, CDA, GADD45A, CDC45, PHB1, PA2G4, CENPI, CCNF, PLP2, AXL, AJUBA, JPT2, CAV2, ANXA8L1, EDN1, SPDL1, CDC20,
SLC1A5, CCDC86, KNSTRN, RP11-174O3.3, SMURF2, PSG3, USP1, S1PR1, TPX2, AC254944.1, ALPK2, TCOF1, INHBA, SERTAD4, RPL32, FOSL1, CENPE, KRT81, RCC1, PRPS1, F2RL1, CENPO, RBM3, UBE2C, FANCA
